Expression In Quadriceps Muscle Of Clcn1 Null Myotonic Dystrophy Mice (MOE430B Array) GSE14691
Homo sapiens, Enrichr library HDSigDB Human 2021

Study: GSE14691
Set type: gene signatures collected for Huntington's disease research
Resource: https://www.hdinhd.org/

Genes (137):
- ABCD2 (ATP binding cassette subfamily D member 2)
- ACTR3B (actin related protein 3B)
- AGPAT2 (1-acylglycerol-3-phosphate O-acyltransferase 2)
- ALDH1L2 (aldehyde dehydrogenase 1 family member L2)
- APPL1 (adaptor protein, phosphotyrosine interacting with PH domain and leucine zipper 1)
- ARHGAP44 (Rho GTPase activating protein 44)
- ARPP21 (cAMP regulated phosphoprotein 21)
- ASPNAT (aspartate N-acetyltransferase)
- ATL2 (atlastin GTPase 2)
- AVEN (apoptosis and caspase activation inhibitor)
- BCL7A (BAF chromatin remodeling complex subunit BCL7A)
- BNIP2 (BCL2 interacting protein 2)
- C2CD2 (C2 calcium dependent domain containing 2)
- CACNA2D1 (calcium voltage-gated channel auxiliary subunit alpha2delta 1)
- CALM1 (calmodulin 1)
- CAMK2A (calcium/calmodulin dependent protein kinase II alpha)
- CASTOR2 (cytosolic arginine sensor for mTORC1 subunit 2)
- CASTOR3P (CASTOR family member 3, pseudogene)
- CCDC28B (coiled-coil domain containing 28B)
- CCDC47 (coiled-coil domain containing 47)
- CCNYL1 (cyclin Y like 1)
- CCNYL2 (cyclin Y like 2 (pseudogene))
- CCNYL3 (cyclin Y like 3 (pseudogene))
- CDH4 (cadherin 4)
- CDK7 (cyclin dependent kinase 7)
- CMSS1 (cms1 ribosomal small subunit homolog)
- COBL (cordon-bleu WH2 repeat protein)
- CYFIP2 (cytoplasmic FMR1 interacting protein 2)
- DCUN1D2 (defective in cullin neddylation 1 domain containing 2)
- DDAH1 (dimethylarginine dimethylaminohydrolase 1)
- DEPTOR (DEP domain containing MTOR interacting protein)
- DLG1 (discs large MAGUK scaffold protein 1)
- DUSP3 (dual specificity phosphatase 3)
- E2F3 (E2F transcription factor 3)
- EFCAB14 (EF-hand calcium binding domain 14)
- EGFLAM (EGF like, fibronectin type III and laminin G domains)
- ENTPD4 (ectonucleoside triphosphate diphosphohydrolase 4)
- ESR1 (estrogen receptor 1)
- EYA4 (EYA transcriptional coactivator and phosphatase 4)
- FMO2 (flavin containing dimethylaniline monoxygenase 2)
- FSD2 (fibronectin type III and SPRY domain containing 2)
- FZD5 (frizzled class receptor 5)
- GCHFR (GTP cyclohydrolase I feedback regulator)
- GGNBP1 (gametogenetin binding protein 1 (pseudogene))
- GLO1 (glyoxalase I)
- GPD2 (glycerol-3-phosphate dehydrogenase 2)
- GPIHBP1 (glycosylphosphatidylinositol anchored high density lipoprotein binding protein 1)
- GSKIP (GSK3B interacting protein)
- HJV (hemojuvelin BMP co-receptor)
- HSD17B7 (hydroxysteroid 17-beta dehydrogenase 7)
- ITGA4 (integrin subunit alpha 4)
- JPH2 (junctophilin 2)
- KIAA0513 (KIAA0513)
- KIAA1958 (KIAA1958)
- KIF3C (kinesin family member 3C)
- KLHL8 (kelch like family member 8)
- KRT222 (keratin 222)
- KY (kyphoscoliosis peptidase)
- LEO1 (LEO1 component of Paf1/RNA polymerase II complex)
- LMBRD1 (LMBR1 domain containing 1)
- LOXL2 (lysyl oxidase like 2)
- LSM6 (LSM6 homolog, U6 small nuclear RNA and mRNA degradation associated)
- MAF (MAF bZIP transcription factor)
- MAMSTR (MEF2 activating motif and SAP domain containing transcriptional regulator)
- MAST4 (microtubule associated serine/threonine kinase family member 4)
- MEG3 (maternally expressed 3)
- MFAP3L (microfibril associated protein 3 like)
- MLEC (malectin)
- MPPED2 (metallophosphoesterase domain containing 2)
- MRLN (myoregulin)
- MRPL52 (mitochondrial ribosomal protein L52)
- MSRB3 (methionine sulfoxide reductase B3)
- MSS51 (MSS51 mitochondrial translational activator)
- MTF1 (metal regulatory transcription factor 1)
- MVP (major vault protein)
- MYBPC1 (myosin binding protein C1)
- MYOM3 (myomesin 3)
- MYOZ3 (myozenin 3)
- NAA16 (N-alpha-acetyltransferase 16, NatA auxiliary subunit)
- NBDY (negative regulator of P-body association)
- NETO2 (neuropilin and tolloid like 2)
- NEURL2 (neuralized E3 ubiquitin protein ligase 2)
- NMRAL1 (NmrA like redox sensor 1)
- NMT2 (N-myristoyltransferase 2)
- NTN4 (netrin 4)
- NUDT16 (nudix hydrolase 16)
- OCIAD2 (OCIA domain containing 2)
- OSBPL6 (oxysterol binding protein like 6)
- OSTM1 (osteoclastogenesis associated transmembrane protein 1)
- PAOX (polyamine oxidase)
- PCNT (pericentrin)
- PDE7A (phosphodiesterase 7A)
- PHF14 (PHD finger protein 14)
- PIK3R1 (phosphoinositide-3-kinase regulatory subunit 1)
- PLCD4 (phospholipase C delta 4)
- PODXL2 (podocalyxin like 2)
- PPP1R12C (protein phosphatase 1 regulatory subunit 12C)
- PPP2CA (protein phosphatase 2 catalytic subunit alpha)
- PRKAB2 (protein kinase AMP-activated non-catalytic subunit beta 2)
- PRKAG3 (protein kinase AMP-activated non-catalytic subunit gamma 3)
- PRSS23 (serine protease 23)
- RBBP5 (RB binding protein 5, histone lysine methyltransferase complex subunit)
- RBFOX1 (RNA binding fox-1 homolog 1)
- RMDN1 (regulator of microtubule dynamics 1)
- RNF11 (ring finger protein 11)
- RPS6KA5 (ribosomal protein S6 kinase A5)
- RRAGD (Ras related GTP binding D)
- SBSN (suprabasin)
- SDCCAG8 (SHH signaling and ciliogenesis regulator SDCCAG8)
- SERBP1 (SERPINE1 mRNA binding protein 1)
- SFT2D3 (SFT2 domain containing 3)
- SGCG (sarcoglycan gamma)
- SOCS2 (suppressor of cytokine signaling 2)
- SSBP2 (single stranded DNA binding protein 2)
- TAF9B (TATA-box binding protein associated factor 9b)
- TFDP2 (transcription factor Dp-2)
- TIGAR (TP53 induced glycolysis regulatory phosphatase)
- TMEM126B (transmembrane protein 126B)
- TMEM161A (transmembrane protein 161A)
- TMEM232 (transmembrane protein 232)
- TMEM25 (transmembrane protein 25)
- TMSB15A (thymosin beta 15A)
- TNS1 (tensin 1)
- TTBK2 (tau tubulin kinase 2)
- TTF2 (transcription termination factor 2)
- UBE2N (ubiquitin conjugating enzyme E2 N)
- UBE2NL (ubiquitin conjugating enzyme E2 N like (gene/pseudogene))
- UBE2V2 (ubiquitin conjugating enzyme E2 V2)
- UCP2 (uncoupling protein 2)
- UNC13C (unc-13 homolog C)
- WDR59 (WD repeat domain 59)
- ZDBF2 (zinc finger DBF-type containing 2)
- ZFP28 (ZFP28 zinc finger protein)
- ZNF266 (zinc finger protein 266)
- ZNF467 (zinc finger protein 467)
- ZNF561 (zinc finger protein 561)
- ZNF562 (zinc finger protein 562)
